Set: CPC006 PC3 6H-(e)-capsaicin-160.0
Species: Homo sapiens
Database: Enrichr library LINCS L1000 Chem Pert
Set type: genes differentially expressed after treatment with a drug or compound
Resource: https://clue.io/

Up-regulated or higher (39):
AASS ABCA4 ACTL7A ADARB1 ADH5 AP1M2 ARAP2 ASS1 ATP5MG ATP6V1E1 BGN CD93 CDX1 CEP76 COPZ2 CPD CTNNAL1 DSP ELK4 FDFT1 GPR22 GPX2 HEBP1 HLF HLTF
HOMER2 IGHM IL21R KIAA0753 KNL1 LST1 PLCE1 PTK2B RAC2 RMC1 SMNDC1 TNFAIP8 UTP25 ZNF451

Down-regulated or lower (28):
- CD24 (CD24 molecule)
- ZNF821 (zinc finger protein 821)
- PHKB (phosphorylase kinase regulatory subunit beta)
- SMC4 (structural maintenance of chromosomes 4)
- RECK (reversion inducing cysteine rich protein with kazal motifs)
- ZNF83 (zinc finger protein 83)
- NQO2 (N-ribosyldihydronicotinamide:quinone dehydrogenase 2)
- CACNB2 (calcium voltage-gated channel auxiliary subunit beta 2)
- AGPAT5 (1-acylglycerol-3-phosphate O-acyltransferase 5)
- HTR5A (5-hydroxytryptamine receptor 5A)
- AMDHD2 (amidohydrolase domain containing 2)
- GNB1L (G protein subunit beta 1 like)
- KEAP1 (kelch like ECH associated protein 1)
- CACNB1 (calcium voltage-gated channel auxiliary subunit beta 1)
- FMO2 (flavin containing dimethylaniline monoxygenase 2)
- CYP2A7 (cytochrome P450 family 2 subfamily A member 7)
- NRCAM (neuronal cell adhesion molecule)
- GRM1 (glutamate metabotropic receptor 1)
- HTR2C (5-hydroxytryptamine receptor 2C)
- MTCL1 (microtubule crosslinking factor 1)
- ANK2 (ankyrin 2)
- HLA-DOA (major histocompatibility complex, class II, DO alpha)
- USP6NL (USP6 N-terminal like)
- MAPKAPK2 (MAPK activated protein kinase 2)
- CDC14B (cell division cycle 14B)
- DOCK9 (dedicator of cytokinesis 9)
- ADCY2 (adenylate cyclase 2)
- BBS7 (Bardet-Biedl syndrome 7)
